Silenced gene: NCBP3
Species: Homo sapiens
Database: CM4AI KOLF21J CRISPRi Gene Perturbation Atlas, Harmonizome

Up-regulated genes (256):
NTRK1, GLIPR1L2, PGC, LRG1, RYR2, METTL6, MAGEB3, SEL1L2, PSCA, NRBP1, YIPF7, CDKN2A, FCRLB, SLC2A5, DNAJC5B, B3GALT2, PCDHGA12, SLC5A11, SLC7A9, ATP5MGL, UPK1B, SPINK13, RAI2, B3GAT2, S100A14,
TEKT1, SNX15, TSKS, VCX, DRD2, AGR2, ZC3H11D, EOMES, C1orf232, TMEM121, DSG1, LIMA1, GMNN, ADRA1A, KCNA5, XAF1, PRG2, TRPV3, FUT1, P2RX3, ASPA, SPACDR, TNFSF4, TMCO2, PSKH2,
KRTAP5-11, OTULINL, NLRP14, SNCB, ZNF221, FAM186A, POU2F3, ABL2, AP3M2, ASB9, TFB1M, TP63, PSORS1C2, ITGB7, CARHSP1, KLRK1, XPNPEP2, OR2A42, MLIP, SRP68, TARBP2, DEFB131B, C8orf58, MYBPHL, CAPN11,
SPATS1, CNGB3, ARID5A, ADH7, TM4SF19, ALPL, CWF19L2, SNU13, CEP85, ERG, TDRD6, OVCH2, VSTM1, BSND, PAX5, P2RX1, USH2A, OAZ3, EXOC7, FARP1, RASSF10, KLHL33, P2RY2, ARHGAP30, GAREM1,
VXN, IL17B, ABCC4, DUSP10, ONECUT1, IMPG1, CPB2, CCNI2, FARSA, R3HDML, ABCG8, SP3, PAX2, SLC22A16, THSD8, IFITM5, CX3CL1, TRAT1, TBC1D22A, DRC1, CRHR1, TDRD9, GLYAT, CLDN23, CPLX1,
DEFB109B, EPHA3, KISS1, KCNE1, DNASE1L3, ACOT12, NPFFR1, CLCN1, BMP5, P2RY6, MAP6, RBBP8NL, C9orf152, FAM107A, EGR2, PDE6C, UCP3, PTPRO, ALDH8A1, P2RX5, IFIT2, NMS, CDCA7L, NNMT, AQP6,
ARPC3, CD8B2, CD86, PGAM4, HAPLN2, OTOF, MMP3, VIT, CACNA1G, ARID3C, EBF2, H4C14, PAGE4, SHC4, LEUTX, GJC2, ZNF497, STKLD1, S1PR5, TMEM151A, DLG5, TNFAIP3, SPON2, SLC49A3, TPPP2,
IMPG2, MYL5, TMPRSS4, ABRACL, ZFP28, OR52E5, IFT22, HTR6, OR2A25, SDSL, MZB1, OVOL3, GPRC5A, SLC38A8, RNASEL, MYH15, SOSTDC1, PTGS1, HEATR5B, ALKAL1, ASCL3, SPEF1, PDCD10, MRPS33, TNFRSF9,
NCR3, POLR3D, OR51M1, FZR1, CYP2A13, FASTKD4, IL11, SVBP, PTH, BAHCC1, TGFBR3, TFRC, TBC1D10C, DYDC1, ZNF333, DEFB108B, SUSD2, HBE1, GPRASP3, PCDHGB1, ZCCHC12, TOLLIP, TSPAN18, BCLAF3, RAG1,
PARVG, DUSP8, CAGE1, GARIN1B, FOXS1, LDHC, DPPA3, GPR63, CEL, FGF23, POU6F1, C7orf78, SCRT1, TEX11, FADS6, HMX1, TIMM10B, B3GAT1, TBX22, PNMA6F, BDH2, H2BC12, COQ8A, SEC14L6, EIF3CL,
FBXO47, H1-2, ATOH1, RBP4, RECQL5, NAGS
